# Penicillamine-852 mg/kg in Water-Rat-Bone marrow-3d

Organism: Rattus norvegicus
Source: Enrichr library DrugMatrix
Set type: genes differentially expressed in rat or human cells and tissues after a compound
Resource: https://ntp.niehs.nih.gov/drugmatrix/

Up-regulated or higher (319):
Abcb6, Abi1, Abtb1, Acp5, Acta2, Actr3b, Adgre5, Adora1, Adra1b, Aif1, Akr1a1, Alad, Alox15, Alox5ap, Anapc2, Ap2m1, Apeh, Apoe, Arap1, Arf5, Arhgap45, Arhgdib, Arl4a, Arpc1b, Asns,
Atp1b3, Atp5f1c, Atp5f1d, Atp5mc2, Atp5pb, Atp5po, Atp6v1c1, Babam2, Bach1, Bap1, Bloc1s2, Bola3, Brd2, Bri3, C1qa, C1qb, C1qc, C5ar1, Calm2, Capg, Ccr5, Cd36, Cd63, Cdc25b, Cdc42,
Cdkn3, Cenpt, Cfl1, Chd3, Cmtm7, Cndp1, Cnpy3, Cope, Copz1, Coro1b, Cotl1, Cox5a, Cox7a2l, Cox7b, Creb1, Creg1, Csrp1, Cstb, Ctss, Ctsz, Cyb561a3, Daam1, Dek, Dhrs1, Dnajc3,
Dnase1l3, Dohh, Dusp2, Dynll1, Eef1g, Eif4a1, Eif4e2, Emc6, Erp29, F5, Fam89b, Fbxl5, Fcna, Fcnb, Fermt3, Fkbp11, Flna, Fmnl1, Fnbp4, Foxa3, Fth1, Gar1, Gda, Ghdc, Git2,
Glmp, Glod5, Grn, Gss, Gstp1, Gtf2b, Gypc, Hal, Hck, Hipk1, Hmox1, Hnrnpa1, Hnrnpf, Hopx, Hp, Hspa5, Hspa8, Ibsp, Idh3g, Ifit1, Inhbe, Irf7, Isca1, Isca2, Itgb2,
Itm2c, Kcna2, Kcnn4, Khk, Kifc1, Pnp, Kmt2b, Lamp1, Lamtor1, Lars1, Lbr, Lcn2, Ldha, Lgals3, Limd2, LOC100912041, LOC366772, Lrg1, Lsp1, Lyz2, Mag, Map2k5, Map4k2, Mbl1, Mgat3,
Mpst, Mrpl17, Mrps5, Msrb1, Myh9, Myo1g, Myo9b, Naxe, Ncaph2, Ndufb10, Ndufb8, Nedd8, Nfkb1, Nherf1, Nkg7, Nlgn2, Nme2, Nop53, Npc2, Nudt21, Numa1, Nup88, Nxt1, Odc1, Orm1,
Ostf1, P4hb, Pabir1, Papss1, Pcna, Pcyt1a, Pdcl3, Pecr, Pgam1, Pgap2, Pgghg, Pgk1, Pgls, Pglyrp1, Phospho1, Pilrb2l2, Pklr, Plac8, Plbd1, Plcl2, Pnrc2, Pola2, Pold4, Polr1h, Ppp1ca,
Ppp1cc, Ppp1r18, Ppp3ca, Prdx1, Prdx2, Prf1, Prg2, Prkag1, Prph, Prpsap2, Psma1, Psma6, Psmb10, Psmb3, Psmb7, Psmc2, Psmc4, Psmc5, Psmd11, Psmd13, Psme1, Ptp4a3, Ptpn18, Ptpn7, Pts,
Pycard, Rabl6, Rack1, Raly, Rapsn, Rbm3, RGD1561181, RGD1563521, Rgr, Rgs19, Rhog, Rnaset2, Rnh1, Rpl10, Rpl10a, Rpl29, Rpl32, Rpl39, Rps10, Rps15, Rps17, Rps19, Rps3a, Rrp7a, RT1-Da,
RT1-DMa, RT1-DMb, S100a4, Sae1, Samm50, Scamp2, Sdf2l1, Sdhb, Selenop, Selenow, Septin2, Serp1, Sert1, Sft2d1, Sgta, Sh2b1, Shmt2, Slc16a1, Slc25a3, Slc3a2, Slc6a18, Slc7a7, Slpi, Smad5, Smco4,
Smim8, Snrpa, Spc24, Srd5a3, Srgn, Srrm2, Srsf5, Swi5, Taldo1, Tap1, Tgfbr1, Timm13, Tmbim6, Tmed10, Tmed2, Tmem14c, Tmem222, Tmem223, Tor1aip1, Tpsb2, Trak2, Trim28, Trir, Tspan8, Tubb5,
Tyrobp, Ubqln4, Ucp2, Unc119, Unc45a, Urah, Use1, Usf2, Uso1, Usp3, Usp7, Vim, Vps29, Vps36, Vsir, Wdr45, Ybx1, Ypel3, Ywhag

Down-regulated or lower (281):
Acaa2, Acsl4, Acyp1, Adss2, Afg3l2, Auh, Alas2, Anapc5, Ankmy2, Ankrd10, Ankrd13c, Anp32e, Anxa1, Ap1s2, Arf4, Arhgap11a, Arl2bp, Arl8b, Atp2b1, Atp5f1a, Atp5mc3, Atp6ap2, Atp6v1a, B3GNT1, Baz1b,
Bcas2, Bnip3l, Bpgm, Bst1, Btf3, Btg2, Bzw1, Bzw2, Ca2, Calm3, Carhsp1, Cavin2, Ccl6, Ccna2, Ccni, Ccz1, Cd2bp2, Cd53, Cdc50a, Cdca4, Cdh1, Cdk1, Cdk11bl1, Cdkn2c, Cdr2,
Cdv3l1, Cert1, Chchd3, Chmp5, Cib1, Cic, Clk3, Clp1, Clta, Cltc, Cnot10, Col10a1, Commd8, Copb2, Cul3, Cxxc5, Ddx42, Ddx54, Dennd5a, Dhx38, Diaph1, Dnajc8, Dnajc9, Dnmt1, Dnpep,
Dusp7, Dync1i2, Dync1li2, Eif5, Fam117a, Fen1, Fgl2, Fmnl3, Fundc1, Gbe1, Glul, Gmfg, Gnb1, Gpsm3, Gripap1, Gusb, H1f0, Haus4, Hbs1l, HIAT1, Hmgn1, Hnrnpk, Hnrnpm, Hprt1, Hspe1,
Igfbp5, Immt, Incenp, Ip6k1, Itpa, Jchain, Kel, Kgd4, Kif15, Kmt2c, Kmt5a, Krcc1, Ldhal1, Lig1, Lig4, LOC120102456, LOC685548, LOC690109, Lsm14a, Lyl1, Lypla2, Marchf6, Marcks, Med25, Memo1,
Mier1, Minpp1, Mki67, Mknk1, Mkrn1, Mrfap1, Mrpl21, Mrpl28, Mrps12, Msl1, Msl2, Mta2, Mthfd2, Ncapd2, Ncbp1, Ndel1, Ndufa3, Ndufa5, Ndufb11, Nek9, Nipsnap3a, Notch2, Nup107, Nup93, Osbpl9,
Pacc1, Pan3, Pcbp1, Phb2, Pip4k2a, Pip5k1b, Pnrc1, Prc1, Prmt2ip, Prpf39, Prps1, Prr13, Psma2, Psmd2, Ptpn11, Ptpn6, Pum3, Rab6a, Racgap1, Ranbp9, Rassf5, Rbbp6, Rbbp7, Rbis, Rbm10,
Rbm25, Rbm39, Rbm8a, Rbpms2, RGD1564906, Rnf10, Rnpc3, Rnps1, Rpia, Rpl12, Rpl23, Rpl6, Rpp14, Rps11, Rps20, Rps6, Rps8, Rpsa, Rrm1, Rsad2, Sdcbp, Sec11a, Selenoh, Serbp1, Sf3b2,
Sf3b3, Sirt7, Skap2, Slc30a9, Slc40a1, Snrnp27, Snrpb, Snrpel1, Snw1, Snx2, Snx3, Snx5, Son, Sparc, Sptlc1, Srsf11, Stard7, Stk10, Stk38, Stmn1, Stradb, Stt3b, Syvn1, Tacr1, Tada1,
Taf4, Tagln2, Tardbp, Tceal8, Tcp1, Tcp11l2, Tfrc, Thada, Tln1, Tmcc2, Tmed7, Tmed9, Tmem50a, Tmod1, Tmod3, Tmpo, Tomm22, Top1, Topbp1, Tpm2, Tpm4, Tprg1l, Tpt1, Trappc13, Trim27,
Tsc22d4, Tspan3, Ttyh3, Tuba1b, Tubb4b, Txn1, Txnip, Uba2, Ube2b, Ube2j2, Ubl3, Ubr7, Uhrf2, Uqcrh, Urod, Usp33, Vdac2, Vdac3, Vps72, Vwf, Wbp2, Wdr1, Xpo1, Xpo7, Ybx3,
Ypel4, Ywhah, Zc3h15-ps3, Zfand6, Zfc3h1, Zfp36l1
